Organism: Homo sapiens
Source: Harmonizome dataset CMAP Signatures of Differentially Expressed Genes for Small Molecules
Set type: small molecule perturbation
Association: gene-small molecule associations by differential expression of gene following small molecule perturbation
Measurement: gene expression by microarray

Increased expression (97):
ABL2, ANKRD55, ANKZF1, AP1S2, APBB2, AURKA, AUTS2, BTBD8, C8A, CCNO, CD302, CDC14A, CDC25C, CDK10, CHD3, CNNM2, COPZ2, DDIT4, DESI2, DHRS12, DMPK, DNAJC4, DOK1, DPH5, EFNB3,
EHD1, FGD1, FRMD4A, FUT1, FZD7, G3BP1, GAS7, GID4, GNG7, GRB10, HDGFL3, HPS1, IDS, IGHA1, IL6ST, INO80D, ITGA3, KLHL25, KRT15, LIMCH1, LZTR1, MAP3K5, MARK4, MARS1, MAX,
MGC12488, MTERF4, NDE1, NF1, NKX3-2, NMT2, NPIPB15, NT5DC3, PACS1, PCSK7, PDCD6, PDE4DIP, PHC1, PHF20L1, PIP4K2B, PKNOX1, PLPP3, PLPPR2, PMAIP1, PNPLA6, PPIL2, PPIP5K1, PPM1E, PRB1, PRPF18,
PTPN21, PTPN6, QKI, RBM19, RER1, SEMA3B, SFRP4, SGSH, SIK3, SLC7A11, SMOX, SOWAHC, STAT5B, TNFRSF13B, TTC9, UBXN1, UTRN, VAV1, VEZT, ZBED1, ZFTRAF1, ZNF318

Decreased expression (99):
- ABHD17B (abhydrolase domain containing 17B, depalmitoylase)
- ANAPC2 (anaphase promoting complex subunit 2)
- APOO (apolipoprotein O)
- ARAF (A-Raf proto-oncogene, serine/threonine kinase)
- ARHGAP11A (Rho GTPase activating protein 11A)
- ARHGEF10L (Rho guanine nucleotide exchange factor 10 like)
- ARNT2 (aryl hydrocarbon receptor nuclear translocator 2)
- ATAD5 (ATPase family AAA domain containing 5)
- B4GALT2 (beta-1,4-galactosyltransferase 2)
- BAK1 (BCL2 antagonist/killer 1)
- BBS1 (Bardet-Biedl syndrome 1)
- BCAS1 (brain enriched myelin associated protein 1)
- BMERB1 (bMERB domain containing 1)
- C3orf52 (chromosome 3 open reading frame 52)
- CABYR (calcium binding tyrosine phosphorylation regulated)
- CEMIP2 (cell migration inducing hyaluronidase 2)
- CHMP6 (charged multivesicular body protein 6)
- CIAO3 (cytosolic iron-sulfur assembly component 3)
- CLDN9 (claudin 9)
- COBL (cordon-bleu WH2 repeat protein)
- CUEDC1 (CUE domain containing 1)
- DAPP1 (dual adaptor of phosphotyrosine and 3-phosphoinositides 1)
- DCUN1D2 (defective in cullin neddylation 1 domain containing 2)
- DHX35 (DEAH-box helicase 35)
- DSCAM (DS cell adhesion molecule)
- EFNA3 (ephrin A3)
- FAM30A (family with sequence similarity 30 member A)
- FAM86C1P (family with sequence similarity 86 member C1, pseudogene)
- FANCE (FA complementation group E)
- FBXW12 (F-box and WD repeat domain containing 12)
- GALK1 (galactokinase 1)
- GALNT14 (polypeptide N-acetylgalactosaminyltransferase 14)
- GLCE (glucuronic acid epimerase)
- GPHN (gephyrin)
- H2AC11 (H2A clustered histone 11)
- HAUS6 (HAUS augmin like complex subunit 6)
- HIVEP1 (HIVEP zinc finger 1)
- HPSE (heparanase)
- HSPA4L (heat shock protein family A (Hsp70) member 4 like)
- IL10RB (interleukin 10 receptor subunit beta)
- IPO13 (importin 13)
- IREB2 (iron responsive element binding protein 2)
- IRF2 (interferon regulatory factor 2)
- IRF7 (interferon regulatory factor 7)
- JUNB (JunB proto-oncogene, AP-1 transcription factor subunit)
- KAT2B (lysine acetyltransferase 2B)
- KLHL12 (kelch like family member 12)
- LARS1 (leucyl-tRNA synthetase 1)
- LIN7B (lin-7 cell polarity scaffold B)
- LMCD1 (LIM and cysteine rich domains 1)
- LRRC61 (leucine rich repeat containing 61)
- MAPKBP1 (mitogen-activated protein kinase binding protein 1)
- METTL16 (methyltransferase 16, RNA N6-adenosine)
- MFSD12 (major facilitator superfamily domain containing 12)
- MSANTD2 (Myb/SANT DNA binding domain containing 2)
- MTARC2 (mitochondrial amidoxime reducing component 2)
- MTCL1 (microtubule crosslinking factor 1)
- MTRF1 (mitochondrial translation release factor 1)
- MYO19 (myosin XIX)
- MYO9A (myosin IXA)
- NECAB3 (N-terminal EF-hand calcium binding protein 3)
- NECAP2 (NECAP endocytosis associated 2)
- NES (nestin)
- NTHL1 (nth like DNA glycosylase 1)
- OXTR (oxytocin receptor)
- P2RY6 (pyrimidinergic receptor P2Y6)
- PCDHB3 (protocadherin beta 3)
- PEX26 (peroxisomal biogenesis factor 26)
- PGGT1B (protein geranylgeranyltransferase type I subunit beta)
- PHLPP1 (PH domain and leucine rich repeat protein phosphatase 1)
- PIP5K1C (phosphatidylinositol-4-phosphate 5-kinase type 1 gamma)
- PLA2G10 (phospholipase A2 group X)
- PPIP5K2 (diphosphoinositol pentakisphosphate kinase 2)
- PUS7L (pseudouridine synthase 7 like)
- RAB8B (RAB8B, member RAS oncogene family)
- RAPGEFL1 (Rap guanine nucleotide exchange factor like 1)
- RBL1 (RB transcriptional corepressor like 1)
- REEP4 (receptor accessory protein 4)
- SALL2 (spalt like transcription factor 2)
- SETD1B (SET domain containing 1B, histone lysine methyltransferase)
- SHPK (sedoheptulokinase)
- SIRAL2 (SIR2 antiphage like 2)
- SLC12A9 (solute carrier family 12 member 9)
- SMG1 (SMG1 nonsense mediated mRNA decay associated PI3K related kinase)
- STBD1 (starch binding domain 1)
- TBL1XR1 (TBL1X/Y related 1)
- TDRD3 (tudor domain containing 3)
- TESK2 (testis associated actin remodelling kinase 2)
- TMEM184C (transmembrane protein 184C)
- TNRC6B (trinucleotide repeat containing adaptor 6B)
- TPST2 (tyrosylprotein sulfotransferase 2)
- TWF2 (twinfilin actin binding protein 2)
- URM1 (ubiquitin related modifier 1)
- VWA1 (von Willebrand factor A domain containing 1)
- ZDHHC13 (zDHHC palmitoyltransferase 13)
- ZNF668 (zinc finger protein 668)
- ZNF675 (zinc finger protein 675)
- ZNF813 (zinc finger protein 813)
- ZNHIT2 (zinc finger HIT-type containing 2)

Gene set: flunarizine-7013
